# BIRC5

Organism: Homo sapiens
Source: Harmonizome dataset LINCS L1000 CMAP CRISPR Knockout Consensus Signatures
Set type: gene perturbation
Association: gene-gene associations by differential expression of gene A following perturbation of gene B
Measurement: gene expression by L1000 assay

baculoviral IAP repeat containing 5. This gene is a member of the inhibitor of apoptosis (IAP) gene family, which encode negative regulatory proteins that prevent apoptotic cell death. IAP family members usually contain multiple baculovirus IAP repeat (BIR) domains, but this gene encodes proteins with only a single BIR domain. The encoded proteins also lack a C-terminus RING finger domain. Gene expression is high during fetal development and in most tumors, yet low in adult tissues. Alternatively spliced transcript variants encoding distinct isoforms have been found for this gene. [provided by RefSeq, Jun 2011] (NCBI Entrez Gene Database, 332)

Increased expression (250):
GPX2, MAP7, AREG, S100P, MMP1, FN1, LXN, ID1, PERP, SIK1, TM4SF1, KYNU, ADGRG6, ATF3, PLA2G2A, ADIRF, HSPB1, F2RL1, CHIC2, RNF128, FEZ1, LAMB1, SERPINB5, ATP8B1, ZNF721,
CD52, ADD3, CDKN1A, TRIM29, DKK3, TFPI2, NEBL, CTSS, CD9, CXCL10, CCN2, DKK1, CHGB, ZNF160, IFI27, ISG20, AHR, FERMT1, NPIPB3, CXCL11, CEACAM5, SERINC5, AMIGO2, INHBA, OAS1,
CCNA2, TRIM22, TMEM47, ATP1B3, FILIP1L, RARRES1, THBS2, TCIM, FHL1, CXADR, PCP4, NEAT1, DUSP4, ZNF652, TGM2, GBP2, PIK3IP1, TGIF1, ECM1, SLC30A1, OFD1, DCN, TOB1, SKAP2, HAUS2,
DGKA, ANXA1, YPEL5, SAT1, TBX3, ITGB4, TMEM50B, GNG11, JAG1, CEMIP, TAP1, AKR1C2, GLIPR1, RRAS, HIRA, RPS27L, KRT7, AGR2, NT5C2, GPRC5A, IL18, DHRS2, AKR1B10, XIC, FBXW12,
DIP2A, AVPI1, HTATIP2, IL6ST, IFT20, ZNF611, THBS1, LAMC2, FDX1, TUBB6, JCHAIN, KLF5, F2R, CXCL13, NUDT9, PRSS3, ID3, TCF7, CXCL9, MT1H, PSCA, ALCAM, TPD52L1, DUSP6, NNMT,
KRT20, TNFAIP3, MIR22HG, POLR2D, LYZ, MAP3K5, H2AC6, DSTN, ABAT, MGP, CEACAM6, MICAL2, SPARC, GJA1, SLC38A2, ZNF665, SPINK1, NRCAM, MT1X, ELF3, PLEK2, GNAS, SERINC1, CAMK2N1, GRK5,
KRT18, ERAP2, MMP12, HSPA6, KRT13, SEMA3C, SLC26A2, ANXA5, SMAD3, MAOA, SPINK2, LPAR6, IRF6, ATP9A, ACKR3, GUCY1A1, TNFRSF10B, TNKS2, TFF1, NPAS2, KRT6A, RBM34, ICA1, ANGPT1, TNS3,
CTSB, TTC17, METRN, ZNF264, WASHC4, SESN1, ALDH1A1, ARPC3, BEX4, RAB9A, FXYD3, UNC45A, COQ8A, HEBP2, PRR11, JMJD1C, TXNIP, RGS5, PSAP, SOD2, SIRT3, KRT8, UPK1B, MOCOS, DNAJC12,
TM4SF4, LPXN, TXNL1, NR4A1, MYO6, TNFAIP2, RND3, LBH, TAOK1, AQP1, CCDC90B, TSPAN13, TSC22D1, SCD5, SPRR3, SERINC3, ETS2, CXCL8, FZD6, GUSBP3, PHACTR2, HGF, IRS2, DUOX2, SELE,
HPGD, GNAI1, ERG, FLRT3, MGST3, ABCA8, CLDN1, CLU, COG7, LIPG, GTF2H3, ITGA8, PTGER4, PTP4A1, RTCA, NCOA3, SRC, EFNA1, ADAMTS1, DAPP1, TP53I3, HSPB8, APOH, PALLD, RHBDF1

Decreased expression (249):
PLK1, LTF, IGFBP2, ADO, SCGB1D2, CDC20, FOXM1, BIRC5, EMX2, TIMM22, ANPEP, CRABP2, HOXC10, ZNF395, PKM, SHCBP1, COPS7A, DNAJA3, CD320, GTSE1, PRDX2, CDCA3, EIF1AY, ATP1A1, WT1,
BCHE, MYBL1, STMN1, PRC1, KIF20A, RACGAP1, SLC7A1, UBE2S, LAPTM4B, CALR, AMDHD2, ELANE, MTRR, NIBAN1, TPI1, SRM, LPCAT1, MCM5, MCM2, FBL, CEACAM8, KDM5D, SLC25A11, WFDC2, TOP2A,
ODC1, TFF3, SCGB2A2, TNC, DDX3Y, ASF1B, LRIG1, TXLNA, NVL, GALNT6, KIF23, SPC25, FBXO5, IMPDH2, SPRED2, TRMT5, PTGER3, KIF14, PRTN3, DIPK1A, CXCL14, DLGAP5, CA2, ENPP2, PBK,
DEPDC1, TCTA, GPI, PHB2, TIMELESS, TACC3, FBXO11, TROAP, ALPL, PRG2, BUB1, LSM4, SHMT2, AK4, PPP1R1A, FANCG, ECT2, RRM2, MSX1, KIF4A, CIT, RAD51AP1, MLF2, FAM86B1, POLD2,
BCAT2, MCM6, TRIB2, CEP55, WASF1, TNFSF13B, TRIM28, FAM234B, IL17RB, CNOT3, UBE2C, HAL, RUVBL1, MCM3, HMGB2, NDP, SHOX2, CDT1, TPX2, CCND1, IRX5, NUSAP1, RNASEH2A, KLK11, ALDH1A2,
KIF15, KIF18B, ARID4A, ASPM, PMP22, CDC6, ADISSP, PIMREG, MGAM, NEIL3, ADAMTS3, OLFM1, POLE2, NFATC3, APOBEC3A, SACS, DBF4, ESR1, CENPM, DDX39A, HYOU1, EZH2, S100A12, KHSRP, VTCN1,
RNF167, CADPS2, SCGB2A1, BBOX1, IMPA2, TK1, SPAG5, COL3A1, IL18RAP, C1orf115, LMNB1, SUV39H1, GYS1, ALDH3B2, BATF3, FASN, SH3BP4, PFN1, OIP5, ATAD2, SUB1, CENPB, ZWINT, POLD1, CARM1,
ARHGAP11A, TLN1, PRKCSH, TNFAIP6, PSPH, UNC13B, SAE1, H2AX, UQCRC1, BPI, AZU1, SUPT16H, ENPEP, MCM4, TMSB15A, XRCC6, CCNB2, ZNF580, MCM10, PFAS, APMAP, DCLK1, GINS2, RAB27A, SPDL1,
NSD2, HMGCS1, EIF3B, USP13, ESPL1, RTN2, DKC1, CENPA, KIF11, ARG1, SLC25A1, FARSA, ANP32E, AURKB, TRIP13, TTK, FABP7, NPR3, DBP, CTSG, PPDPF, CLEC11A, PAFAH1B3, MS4A3, CALML3,
ADIPOR2, MYBL2, PRMT1, SMYD2, KDELR1, DTYMK, CENPF, UBTF, RAF1, TGFB1, WDR76, MRPS2, MRPL36, TMA16, DDAH1, FGFR1, CHRNA9, GSTA1, PRKDC, MTHFD1, FABP6, PKP4, CDKN3, PTPA

Link: https://ncbi.nlm.nih.gov/gene/332
